Organism: Homo sapiens
Source: Harmonizome dataset NIBR DRUG-seq U2OS MoA Box Gene Expression Profiles
Set type: drug perturbation
Association: gene-drug perturbation associations by differential expression of gene following drug perturbation
Measurement: gene expression by RNA-seq

Decreased expression (2):
- ZNF740 (zinc finger protein 740)
- SAMD11 (sterile alpha motif domain containing 11)

Gene list: BC-10-SB73_0.01uM
Dose=0.01uM, 3-((4-(1-Isopropyl-1H-pyrrolo[2,3-c]pyridin-3-yl)pyrimidin-2-yl)amino)-4-methylbenzamide, NFkappaB-inducing kinase (NIK;MAP3K14) Inhibitors targeting MAP3K14 (Novartis, 45279469)
Link: https://pubchem.ncbi.nlm.nih.gov/compound/45279469
